Organism: Homo sapiens
Source: Harmonizome dataset Tahoe Therapeutics Tahoe 100M Perturbation Atlas
Set type: drug perturbation
Association: gene-drug perturbation associations by differential expression of gene following drug perturbation
Measurement: gene expression by RNA-seq

Increased expression (100):
RPS16, KCNMA1, LOC112694756, KTN1, FTL, SRRM2, RPS8, PTP4A2, SQSTM1, OGA, RPS3, HILPDA, RPLP1, DDIT4, ANXA2, RACK1, YBX1, RPL35A, FTH1, FMNL2, HSPA8, ARRDC3, UBE2O, RIGI, PTPRJ,
PNISR, ANGPTL4, RPS12, WDR45B, NAMPT, RBPJ, LRRFIP1, PRRC2A, P4HA1, ANKRD11, CNNM2, ABCC1, TAF1D, HNRNPL, LSM14A, ERO1A, PLEC, KDM3A, RAB6A, WWTR1, SMAD3, AFAP1, PDE8A, TFG, YEATS2,
DHRS3, GOLGA4, STAT1, HPCAL1, ELF2, RNF145, RPS20, RPL37A, EIF4H, MAP3K2, SNX14, LRCH3, PRELID2, EIF1, XPO1, NPEPPS, AHDC1, RB1CC1, UBR5, MATR3, BNIP3, OLA1, GNPDA1, RPL37, SNX3,
SUPT5H, MARCHF6, RPS27A, FOXO3, S100A6, WSB1, USP3, CAMTA1, PAN3, FXR1, SET, ARID4B, GFPT1, ACTG1, FOXK2, PFKFB4, BACE2, SEMA4B, RPL31, NAV2, EIF4B, PAK4, RPS25, UBE2B, HSP90B1

Decreased expression (100):
VIM, VCL, SERPINE1, DST, SLC35F3, CD44, AHNAK, EGFR, TMSB10, EIF4G2, AKAP12, KCNQ5, SCD, PHLDA1, UACA, RASAL2, GAPDH, CRIM1, ERRFI1, ACTN4, UBASH3B, ITGA2, EGR1, MAP1B, ASPH,
SLC38A2, ZNF780B, SDK1, VMP1, EHBP1, UAP1, SBF2, HMGA2, CARD18, PPP3CA, THSD4, ARHGAP29, IMMP2L, SEMA3C, FBL, NCEH1, ASAP1, PABPC1, RABGAP1L, SRGAP1, HSPA5, TPM1, PTPN14, DDAH1, ATG7,
PTK2, EXT1, ZCCHC7, EFNA5, PTMA, TMEM123, MCL1, SMYD3, SMURF2, ETS1, SLC4A7, MSRB3, EXOC4, MYH9, EIF4G3, PLEKHG2, LPP, HERC4, MAML3, ZSWIM6, MCTP1, ANLN, TBC1D8, MACF1, MAP4,
SIK3, CD59, MYOF, DIAPH2, THOC2, ADGRG6, UBC, AKAP13, ITGB1, MAP3K20, ANO6, ARHGEF28, VPS13B, TM4SF1, HNRNPA2B1, ANKRD12, FRMD5, ASNS, UBAP2, GARS1, UTRN, ATM, TRIO, ELL2, LDHA

Gene set: Elagolix sodium_PANC-1
Elagolix sodium perturbation in PANC-1 cell line (Tahoe Therapeutics)
